Organism: Homo sapiens
Source: Enrichr library Sciplex Drug Perturbation Signatures 2025
Set type: genes differentially expressed after treatment with a drug or compound
Resource: https://jaspar.elixir.no/

Up-regulated or higher (499):
KIF2C, DUS2, LLPH, RAI1, MYO10, ZC3HAV1, RABAC1, CIP2A, RBFOX2, CENPP, DDB2, NCOR2, ZNF75A, TP63, FTO, ITGB1, GPC1, KIF14, CAMK2D, PBRM1, KDELR1, CLTC, CENPM, PSMB2, CD2AP,
MYADM, MGST2, CDIN1, MCM10, VASP, FTL, ZNRF2, RGS20, KIF11, G3BP1, STRN, GPX2, BBS4, SACK1G, ENO1, SMC4, SF1, KLHL20, AIFM1, ILKAP, RNF138, ARF3, METTL16, DCC, ERCC8,
PSMD1, NR2C2, MRPL51, ADCY8, ARID4B, UCHL1, NALF1, TOP2A, ADAM10, AK3, RBM15, SCD, EVA1C, IGF2BP3, SWT1, RBM25, ULK1, GOLM1, ASH1L, GPBP1, FADS2, RPS5, MLLT3, MAP3K21, BCAP31,
CLPTM1, MAP4, UBA2, ZFP36L1, MIB1, STX2, SCFD1, HACD3, KPNA2, TGOLN2, TGFB1, CDK5RAP2, POFUT1, LDHB, ZZEF1, DST, ALDH1A1, PPP1CA, IGF1R, SYAP1, MLF2, TXNRD1, COP1, TTC7B, PLEC,
ARHGAP24, CLIP1, SEPTIN9, POLA1, NSD2, SATB2, BRIP1, IGF2BP1, DIPK1A, RERE, TAF2, MRPL43, CHCHD3, TUBD1, RRP1B, NPEPPS, CEP112, ZFHX3, NDUFS4, EIF4B, RPLP0, TMPO, RAB10, DNM2, MAVS,
SFT2D2, GNA11, YLPM1, PHIP, MAP7, ZFAND3, RPL11, RCOR1, BTN3A3, MRTFA, PKP4, ARL4C, EEF2, DPP8, TTC19, INVS, KRT81, SNRPD2, SCARB1, ATRX, TBC1D14, USP45, PIBF1, CCDC57, SSBP2,
SSH2, PRELID1, GULP1, GAA, AAK1, NHLRC2, JUP, CENPF, KMT2A, CCDC18, LOC112694756, LDAH, MACROH2A1, SLC22A23, POLA2, TIMELESS, FOXK1, DOCK10, NAA50, ULK2, PDE4B, PLEKHM2, MCM5, RICTOR, HNRNPF,
TYW5, CCAR1, CTCF, SIPA1L3, MICU1, DHX33, NARS2, SLIT3, TOR1A, WWOX, IL6ST, ITSN1, KRT18, ABTB3, ZMIZ1, FAM135A, CAPNS1, RPN2, PTGES3, NAA16, HECTD4, MYO9B, EXT1, DDX56, NAA25,
ASCC3, ASPH, SELENOI, PSMA3, AGO2, GFPT1, GSTP1, SLC7A11, TACC1, PRPF31, SNF8, H2AZ2, UBAC2, NEDD4L, UBC, PSD3, ACACA, MAP3K20, AGPAT2, ADAMTS12, TANC1, EPB41L4A, TTC23, UBE2E1, LETMD1,
PCNT, PTMA, ASXL1, NUP98, MRPS25, TBX18, RPL27A, EMP3, PPP6R3, ATXN2L, TTF1, TARBP1, KIF18B, MAPKAP1, RBM39, AP1B1, GNAQ, ABCC1, NUP155, WAPL, SNX29, SFTPA2, MPZL1, SHTN1, EEPD1,
SPOP, PIP5K1A, TECPR1, SCAPER, MED13L, COL18A1, ELOVL6, AATF, COPB2, IRAK2, GCLC, MRPS35, NAPG, VPS4B, FASN, CYP24A1, ITPK1, EXOC4, NVL, LRP11, KNTC1, PIK3C3, NUDCD1, OSMR, BRAF,
SYT1, CEP20, CCDC88A, CYTH3, CGGBP1, PKM, NCAPD2, RPS16, ENSA, SIK3, GPC6, INTS10, SKIC3, CD81, EPS8, VIM, PTGR1, SLC38A2, HELLS, PPP3CB, UBB, GPATCH2, RPL23, SLC35F3, PLCE1,
PIR, LIN54, MCPH1, ZNF451, CEP128, ARHGAP1, ARHGAP11B, UBTF, MARCHF6, PLEKHA6, TMEM161A, GTF3C2, PIGL, INO80, UXS1, GNG12, CLEC16A, PRAG1, UBR4, NPLOC4, LASP1, CBX1, IGSF11, COL5A2, IFT172,
TRIM16, ZNF207, KRT8, TRIML2, MRRF, KHDC4, R3HDM2, SHOC2, CUX1, TBCA, ADGRG6, MCM4, MGST1, ACTG1, CEP250, BBX, RPL29, NUP107, ZMYM4, KLF7, DHRS7B, CUEDC1, MYOF, DTNB, IQSEC2,
KIF23, ECT2, SFXN5, TRAPPC9, CALR, MRPL30, PDLIM5, EIF5B, MORC4, PSMD5, ZNF148, PFKP, XRCC5, PFN1, PTMS, GAPDH, RFX7, SNX9, C1QBP, RRP7A, SNRNP200, GPR39, WDR62, DIP2B, MYEOV,
IPO9, TIMM50, AAGAB, PCM1, ST3GAL3, CKAP5, TRIM44, PRMT1, SUCO, S100A10, AVL9, ZNFX1, HIVEP1, RNF217, ZNF654, SETD2, ZC3H7B, TJP1, FLNB, CARMIL1, HIF1A, ZBTB38, UBL4A, MMADHC, TTC17,
TET1, ZRANB3, ASPM, AUP1, DLGAP5, ABCC2, SOCS6, KIF21A, ZDHHC9, RC3H1, PHACTR4, CORO1C, DDB1, ATXN1, PPIB, NOTCH3, UIMC1, ZNRF3, ACTN4, KPNA6, SLC25A17, BACE1, WDR70, ZC3H13, PHGDH,
CASC3, CAVIN1, TMBIM6, TFCP2, SMG7, BCAS3, POLE, ALDH3A1, IST1, ATL2, VPS41, EPC1, CDC27, AKR1B10, STX4, SH3KBP1, GCNT2, IDE, ATXN2, NUDT19, HLA-E, PPP2R5E, ATG16L1, DCBLD1, LIMCH1,
TLN1, PAQR5, ST3GAL2, WDFY1, MTREX, USP53, PUM3, SPTBN1, CCT3, MSH2, CDYL, TUBA1B, TIA1, HEXA, TMEM164, NR2F2, TTC28, MCU, MAML3, CASK, APOO, RSPO3, PARN, CHN1, NPAS2,
NCAPG2, MAPK14, H4C3, RBM33, RAD51B, CPLX2, PHF20, YME1L1, DDRGK1, VPS72, C5, OSGIN1, DNM1, AXIN1, NSUN2, PGRMC2, NRCAM, NEIL3, GTF3C1, EXOC3, KIF13A, TPM3, B4GALT5, CEACAM19

Down-regulated or lower (500):
ABCC3, ABCC4, ABHD3, ABLIM1, ACAP2, ACBD5, ACSL3, ACTN1, ACYP2, ADGRE5, ADNP, AGFG1, AGR2, AKAP12, AKR1C1, AKR1C2, AKT3, AMFR, ANK3, ANKIB1, ANKRD18A, ANKRD27, ANO6, ANTXR1, ANXA4,
AP1G1, APP, APTX, ARFGEF1, ARHGAP12, ARHGAP21, ARHGAP26, ARHGAP9, ARHGEF12, ARHGEF2, ARHGEF28, ARID1B, ARIH1, ARL15, ARL6IP5, ARL8B, ARSD, ASAP1, ASH2L, ATP2A2, ATP2B1, ATP6AP2, ATP9A, ATXN3, BABAM2,
BAIAP2L1, BICC1, BICD1, BIRC6, BMPR1A, BMPR1B, BMPR2, BPTF, BRD3, BSG, BTBD7, C2CD5, CA12, CADM2, CAMK1D, CAMKMT, CBFA2T2, CCND1, CCNJL, CD320, CD55, CD63, CDC123, CDC73, CDR2,
CFH, CHD1L, CHST11, CLMN, CLU, CNKSR2, CNNM2, CNTN1, CNTNAP3B, COBL, COL4A4, COMMD10, COQ10B, CP, CPLANE1, CPPED1, CREBBP, CRIM1, CRK, CSGALNACT1, CST3, CTBP2, CTSD, CUTA, CYB5B,
CYFIP1, CYRIB, DCAF12, DCAF6, DCAF7, DCBLD2, DDX52, DGKH, DHRS3, DHTKD1, DHX15, DIAPH2, DIP2A, DIS3L2, DLG1, DNAJA1, DNAJC22, DNM3, DOCK4, DPYSL2, DSTN, DUSP4, DYNC1H1, ECE1, EFNA5,
EGFR, EHBP1, EIF1, EIF3H, ELF2, EMC7, EML4, EPB41L1, EPRS1, ERBB3, ERMP1, ESYT2, ETNK1, EZR, FAF2, FAM107B, FAM177A1, FAM219A, FAR1, FBXL17, FCGBP, FCHSD2, FEZ2, FGA, FGB,
FGD6, FGG, FMNL2, FN1, FNBP1, FOSL1, FOXK2, FOXP1, FRK, FYCO1, GARRE1, GEN1, GGNBP2, GGT1, GIGYF2, GLG1, GLIS3, GMDS, GOLGA4, GOLGB1, GOLPH3, GPATCH8, GPCPD1, GPR107, GPRC5A,
GRAMD1A, GRAMD1B, GRIN2D, GTF2IRD1, GTPBP4, HDAC8, HDLBP, HEATR5B, HECTD1, HERC1, HERC4, HGSNAT, HIP1, HIPK2, HIPK3, HMGCS1, HNRNPA2B1, HNRNPUL1, HPCAL1, HRNR, HSPA5, HSPD1, IBTK, IGFBP4, IL1R1,
INPP4A, INTS2, INTS6, IPO7, ITFG2, ITGA3, ITGA6, ITGB4, ITGB5, JMJD1C, KATNBL1, KCTD20, KDM3B, KHDC1, KLHL5, KNL1, KYNU, LAMB1, LAMC1, LAMP2, LARGE1, LARP4, LGR4, LIN52, LLGL2,
LPAR1, LPGAT1, LRP12, LRP1B, LRP8, LRRFIP1, LRRFIP2, LSM14A, LUZP1, MACF1, MACROD2, MAN2A1, MAP1B, MAP3K14, MAP4K3, MAP4K4, MAP4K5, MDM2, MEGF9, MGA, MIA3, MICAL2, MITF, MKI67, MKLN1,
MLEC, MLPH, MOB1A, MORF4L1, MRPL13, MRPS18B, MSI2, MSRA, MTCL2, MTDH, MTHFD1L, MTMR3, MTUS1, MUC5AC, MUC5B, MYCBP2, MYO1D, MYO5A, MYO6, N4BP2L2, NBEA, NCOA1, NCOA2, NCOR1, NETO2,
NF1, NFAT5, NFATC3, NFE2L2, NINL, NIPBL, NONO, NR4A1, NR4A2, NR6A1, NRG1, NSD3, NUCKS1, NUDCD3, NUFIP2, NUP153, NUP210, OGA, P3H4, P4HB, PACS1, PAFAH1B1, PAPPA, PARP4, PATJ,
PAWR, PCDH9, PCED1B, PDE10A, PDE8A, PDIA3, PDXDC1, PGRMC1, PHC3, PHKB, PIK3CB, PITPNA, PKN2, PLAUR, PLCB1, PLCB4, PLD5, PLEKHA5, PLPP1, PM20D1, PNISR, POLR1A, POLR2A, PON2, PPP1R10,
PPP1R12B, PPP2R2A, PPP4R1, PPP4R3A, PRDX1, PRKAR1B, PRKCE, PRKCSH, PRMT3, PRPF40A, PRTG, PSEN1, PTBP2, PTGES2, PTK2, PTPRF, PTPRG, PTPRJ, PTPRK, PTRH2, RAB11FIP1, RAB31, RAB5A, RAB6A, RAB7A,
RALGAPA2, RALY, RAP1B, RAPH1, RARRES1, RBM3, RBMS1, RBMX, RBPMS, RDX, REEP3, RHPN2, RILPL1, RIN2, RIOK3, RNF19A, RNF213, RPAP2, RPL15, RPL18, RPL19, RPL32, RPL5, RPS11, RPS12,
RPS14, RPS18, RPS21, RPS6, RPS9, RRM1, RSPRY1, RUSC2, SACS, SAMD8, SEC11A, SENP5, SEPTIN6, SERINC5, SETBP1, SF3B1, SH2D4A, SH3PXD2A, SHLD1, SHLD2, SKIL, SLC12A2, SLC22A3, SLC25A12, SLC25A2,
SLC25A43, SLC27A2, SLC30A5, SLC7A5, SLCO3A1, SMC1A, SMC5, SMIM44, SMOC1, SMURF1, SMYD3, SND1, SNRNP70, SNX4, SNX5, SOAT1, SOCS4, SPG7, SPIDR, SPIRE1, SPPL2A, SQSTM1, SRFBP1, SRGAP1, STAG2,
STAU1, STIM1, STK24, STRN3, SVIL, SYMPK, TAF15, TAOK1, TBC1D23, TBC1D8, TBC1D9B, TBCE, TBL1X, TCF12, TCP11L1, TDRD3, TENT4B, TFPI, TGFBI, TGFBR2, THOC2, THRAP3, THSD4, THSD7A, TMEM87A,
TMOD3, TMSB10, TOP1, TPCN1, TPD52, TPM1, TRAPPC12, TRIM24, TRIO, TRIP12, TRPC4AP, TRPM7, TSG101, TTBK2, UBAP2, UBE2D2, UBE2E2, UBE3C, UBE3D, UGGT1, UNC13A, UNC13B, USP3, USP32, USP34,
USP8, VAPA, VCP, VDAC1, VPS54, VPS8, VSIG10, WDFY3, WDR82, WIPF1, WWC1, WWP1, YBX3, YWHAG, YWHAQ, ZBTB20, ZBTB43, ZFAND6, ZKSCAN1, ZMYM2, ZNF280D, ZNF292, ZNF33B, ZNF638, ZP3

Set: A549 KI16425 100NM 24H
